# CPC016 SKB 24H-caffeic acid phenethyl ester-10.0

Organism: Homo sapiens
Source: Enrichr library LINCS L1000 Chem Pert
Set type: genes differentially expressed after treatment with a drug or compound
Resource: https://clue.io/

Up-regulated or higher (38):
AAGAB ALDOB ASB4 ASGR1 ATP2A3 B3GALT1 BAX BNC2 C1orf56 C6orf62 CACYBP CDHR1 CDK19 COL1A1 CTNS CYP1A2 EIF1AX EPN2 ERGIC3 ESR1 FBXO24 FOXF1 GABRR2 GADD45B GDI2
IFNA2 KCNJ12 LDAH MTF2 OR7C1 PMM2 PTK2B RECK RPA2 SGF29 SMARCC1 SYNGR3 ZNF287

Down-regulated or lower (46):
- ADO (2-aminoethanethiol dioxygenase)
- AGPAT1 (1-acylglycerol-3-phosphate O-acyltransferase 1)
- AKT1 (AKT serine/threonine kinase 1)
- ANKRA2 (ankyrin repeat family A member 2)
- APOA1 (apolipoprotein A1)
- ARID4A (AT-rich interaction domain 4A)
- ASMT (acetylserotonin O-methyltransferase)
- ATRX (ATRX chromatin remodeler)
- B3GALT2 (beta-1,3-galactosyltransferase 2)
- BCLAF1 (BCL2 associated transcription factor 1)
- BEND5 (BEN domain containing 5)
- CALCRL (calcitonin receptor like receptor)
- CALHM2 (calcium homeostasis modulator family member 2)
- CAPN6 (calpain 6)
- CARMIL1 (capping protein regulator and myosin 1 linker 1)
- CCDC25 (coiled-coil domain containing 25)
- CCL17 (C-C motif chemokine ligand 17)
- CCL18 (C-C motif chemokine ligand 18)
- CDKN2A (cyclin dependent kinase inhibitor 2A)
- CHRNA4 (cholinergic receptor nicotinic alpha 4 subunit)
- CHRNG (cholinergic receptor nicotinic gamma subunit)
- CNOT3 (CCR4-NOT transcription complex subunit 3)
- CNOT8 (CCR4-NOT transcription complex subunit 8)
- COPS8 (COP9 signalosome subunit 8)
- CORO1A (coronin 1A)
- CSGALNACT2 (chondroitin sulfate N-acetylgalactosaminyltransferase 2)
- CYP2A7 (cytochrome P450 family 2 subfamily A member 7)
- DNAI2 (dynein axonemal intermediate chain 2)
- DSN1 (DSN1 component of MIS12 kinetochore complex)
- EXT2 (exostosin glycosyltransferase 2)
- FRMPD4 (FERM and PDZ domain containing 4)
- FTSJ1 (FtsJ RNA 2'-O-methyltransferase 1)
- GFPT1 (glutamine--fructose-6-phosphate transaminase 1)
- GGA1 (golgi associated, gamma adaptin ear containing, ARF binding protein 1)
- GNAI3 (G protein subunit alpha i3)
- GPR22 (G protein-coupled receptor 22)
- HBS1L (HBS1 like translational GTPase)
- HEMK1 (HemK methyltransferase 1, mitochondrial release factors N(5)-glutamine)
- IGFBP1 (insulin like growth factor binding protein 1)
- IGHM (immunoglobulin heavy constant mu)
- NPEPL1 (aminopeptidase like 1)
- PIGB (phosphatidylinositol glycan anchor biosynthesis class B)
- PIK3R3 (phosphoinositide-3-kinase regulatory subunit 3)
- PLEKHH3 (pleckstrin homology, MyTH4 and FERM domain containing H3)
- RAE1 (ribonucleic acid export 1)
- REEP4 (receptor accessory protein 4)
